# CPC012 NEU 24H-BRD-K72238567-10.0

Organism: Homo sapiens
Source: Enrichr library LINCS L1000 Chem Pert
Set type: genes differentially expressed after treatment with a drug or compound
Resource: https://clue.io/

Up-regulated or higher (107):
ITGB5, SHTN1, CEP97, IL15, MAP2K2, NCAPD3, ADRA1A, C6orf120, PKLR, PRY, CLDN7, HNRNPH2, ABAT, ALOX5AP, PDE4DIP, LRP2, CCR3, CNOT7, CD4, POLR2K, LIMCH1, APOA1, ITGA2B, SNHG20, KAT7,
INHBE, WNT7A, SEC63, IL22RA1, FMO3, BBS4, OSM, LOX, KLC2, NCR3, MBD2, CYTH1, CASKIN2, DLX5, FBLN2, DCAF8, BTN3A3, KCNJ12, CDC40, DLEC1, NR0B1, AAGAB, CHD1L, CTRB2, SNAP25,
GNL3L, SOX11, ADAMTS8, KCNK7, MLNR, RPA1, SPINK2, GOLPH3, MEIS3P1, SYK, PLEKHH3, APAF1, ITGA5, GABBR2, CASP1, ZNF814, IGFALS, ARHGAP33, FKBP1A, KRT31, KRT34, LAMP2, RHOV, MBNL1, RBMS1,
MIS18A, ITGBL1, WSB2, ZNF10, CTBP2, ATOSB, NBR1, ARID4B, NPAS2, UBOX5, HEMK1, AGO2, FAM234B, MTMR7, NPEPL1, GSTM1, IGF2R, BOP1, HSPA13, ABCA1, CD80, NR0B2, ESR1, EDA2R, MT1G,
MAP3K3, REEP4, ZNF816, ITGA6, IGKC, MATCAP2, PODNL1

Down-regulated or lower (135):
DKK3, RAI14, KHK, CDC25A, DOP1A, CDC14B, SCAND1, CD33, SPAG7, DUS1L, HLA-DRA, OXA1L, IGHM, PSMD2, CALM1, CREB1, SLC35F6, PLSCR1, DNAH6, ZNHIT3, PRKACA, GNAI2, ALDH4A1, CD320, C2CD2L,
RFC2, H2BC12, AP1S2, CALY, GNB5, HNF4A, CENPN, CEND1, ZNHIT2, TWF2, COL11A2, MAPKBP1, CREBBP, CLDN14, ESRRA, DNAH17, ATF6, COPB2, EZR, ADCY7, ASPH, ZNF862, ZNF787, CUL9, ATP2C1,
AP1S1, RHOV, BTD, HCK, TMEM230, FAM163A, HFE, CHRNA6, CLCA2, RNF19A, NAXD, AGPAT1, IDS, CEP85, CEACAM7, ILK, ASIC3, CALML5, DNAJC1, EML3, COX7C, ADGRE5, FGFR1, APOC1, IGFBP3,
DNM1L, EPHX2, HOXB8, ABCA8, CSE1L, COL6A1, PWP1, CCL22, GTF2H5, HSPH1, NUP93, SRC, DIAPH1, CASP1, EPX, CFD, AICDA, CNOT6, ZNF79, HDGFL3, NR3C2, CSTF2T, ALPG, CFTR, CNOT4,
CALR, BAX, APLNR, ATG12, AGK, APOC4, TPD52L2, GAPDH, ZNF783, CADM4, ATXN3, ERN2, GPAA1, STAMBP, BRCA2, DSN1, GDPD5, CENPC, DOK4, STK10, CYP1A1, ATP6V1C1, DTNB, ZNHIT6, EIF1AX,
CR2, NR3C1, ELAVL1, GFPT1, ZSCAN32, CD164, PGRMC1, GNAQ, SLC35F2, BTG3
